# Cell-essential genes in MHH-ES-1

Organism: Homo sapiens
Source: BioGRID ORCS
Library: GECKO v2 (CRISPRn, knockout, Cas9)
Format: Pool, negative selection
Genes scored: 17627
Analysis: CERES
Hit criterion: Score.2 (FDR) < 0.05
Study: Aguirre AJ (2016), PMID 27260156

The 33 cell line GeCKOv2 dataset from PMID:27260156 was re-analysed using the CERES method in PMID:29083409 and this CERES dataset was loaded into ORCS. To identify gene hits at an FDR < 0.05, ORCS estimated FDRs for the CERES GeCKOv2 dataset using customized gold-standard positive and negative sets of genes. The custom positive set included genes essential in at least 90% of cell lines in both the CERES Avana dataset (PMID:29083409) and the 10 cell lines included in Bertomeu et al. (PMID:29038160). The custom negative set included genes essential in zero cell lines from one of the two datasets and in <=10% of the other dataset. Genes scoring among the top 1,500 in >10% and at least two cell lines in either of the following three studies were further filtered from the negative set: PMID:27260156, PMID:27760321, PMID:28162770.

Hits (1870):
ISY1 BUD31 CCNA2 AFG2A BRF1 HNRNPU NOP16 MYC CTDP1 RPS19 WDR82 UBE2I POLR2C SNRPD1 PTPMT1 SFPQ POLR3A ATP6V0C RPL3 LONP1 CCT4 RPL13A RBM39 SMU1 RPLP0
AFM ZFP82 PRPF19 TNFRSF13C PSMB5 RPL32 HARS1 POLR2D DARS1 EIF3D XAB2 RFC5 CIAO2B CLEC18C HAUS3 NUTF2 EIF2B2 DBR1 NLE1 KPNB1 GAPDH AK6 CTAGE8 SF1 PSMA6
NFS1 IMP4 PRPF38B CDC23 EIF3I RPL38 PES1 CDC16 NAA30 CRCP PSMB4 GBGT1 POLE2 RPS13 PLK1 UBL5 MAD2L1 RAN DHX15 CCT8 CPSF2 WDR59 SPATA31A7 RPS11 DNM2
ALDOA PPP4C SF3B4 RPS28 EIF6 DDX41 VPS25 METTL1 PCNA RNPS1 DTYMK FBL KNL1 CTU1 SNRPC EIF1 TCP1 SHQ1 RACK1 RPL12 GEMIN5 RPP14 SF3B1 PSMB3 GTF3C1
UBE2M POLR1H DROSHA SPC24 DUT POLR2E PABPC1 POLR1E RAD9A LSM7 RMP64 TRMT112 RPL23 SNRPA1 RPL24 GRPEL1 RFC3 UFD1 ECD SMC4 GOLGA8N TRMT5 CDC45 WDR1 POLR3H
SNRNP25 SF3B5 GINS1 MED8 VPS28 TICRR RPL36 BIRC5 AASDHPPT PELO TP53RK DHX9 RUVBL1 CHMP2A NUP93 SNRPF ELP6 RPA1 ENO1 ATP6V1B2 RPL9 INTS8 RPF2 PMPCA NELFB
RPS20 TAF1B ANAPC4 TBC1D3F WDR43 RPS15A CHMP6 LSM11 SMC6 RPL18 VCP PSMD7 NDOR1 HINFP UPF1 WDR3 NOP2 RPL37A UBE2N GTF3C4 RUVBL2 ABT1 GPX4 PAK1IP1 NRF1
ATP5PB PSMB7 DHDDS PSMD8 ASH2L EXOSC8 SRSF3 TPX2 NOB1 SKP1 PFDN6 RANGAP1 PSTK ATP5F1A LSM2 CPSF3 SNW1 PKMYT1 HEATR1 NOP58 UBA3 PHB2 RPL4 RRP9 NPAT
POLR2K PCID2 PDRG1 SART3 RMP24 RBX1 DDX49 TUBGCP3 ISG20L2 GMPPB SUPT6H METTL14 RAD51 ARMC7 EIF2B5 CHEK1 THAP11 LARS2 TRAPPC1 PHAX RBM25 PMPCB CDC20 RPS18 RPL34
POLD3 HAUS4 NFYC WDR74 ARIH1 GTPBP4 SNUPN U2AF2 KIF23 PRELID3B E4F1 QARS1 PRIM1 RPL8 HAUS1 IARS1 COPB2 NUS1 SBNO1 EFL1 PPP1CB BUB3 PPWD1 PRPF8 CEP97
ACTR6 PRMT1 AURKA RPP38 NOP56 SNU13 DHX8 RPL19 CKAP5 POP7 GLE1 PGAM1 NUP85 PABPN1 PSMB1 RNMT HSPA8 HNRNPH1 MRPS21 BCAS2 CENPM PTPN23 GTF2A2 PSMC4 MFAP1
POLR2L POLD2 ANAPC2 CDIPT HSCB RBBP4 PSMD12 PSMA5 KAT8 TUBB CSTF1 CENPE DDX56 POLR1B BARD1 MIOS PDCD2 RPS5 NCAPG RSL1D1 ERH VMA12 SNRNP70 TOMM22 YY1
ECT2 DDX21 USPL1 NAA25 SEC61A1 IARS2 LETM1 XRCC6 PHB1 SOD2 PPP1R10 RPL31 ERCC3 ST20-MTHFS LSM8 GNB1L AGAP5 PRPF6 RBM14 MIS12 EIF2S1 NMD3 MRPL18 SRSF1 WDR70
OSGEP U2AF1 SMC2 POLR1C IMP3 HYOU1 PPIL1 MED21 CDCA8 NCAPG2 CENPW RPS21 RSL24D1 FEN1 ATP6V0D1 FARSA KIF11 DDX10 NIPBL COPA RPS10 RPS24 SSU72 GINS3 TADA3
FNTB RPL11 HUS1 POLD1 EIF4E TUBGCP4 AGAP6 TMA16 HYPK ORC6 TRAPPC8 NOL6 DHPS GFER MED30 WDR33 NIP7 NOM1 LIN37 INCENP WDR83 PPAN PPP1R12A PCBP2 PSMD14
DBF4 CINP PCF11 PRPF39 NOP10 MED11 RPL37 SRSF10 EWSR1 ATP2A2 STX18 TXNL4A TUBE1 WDR12 NUDT21 CHAF1B NPLOC4 GNL3 MARS2 DMAP1 GAR1 CUL2 CIAO3 EXOSC10 DONSON
NGLY1 DTL TONSL YARS2 RAE1 SON TAF8 DIMT1 CCT5 RRM2 ELOB PTMA TBL3 YKT6 DDX20 ALG2 SUDS3 SNRNP40 HSPA5 RIOK1 ATP5ME CTNNBL1 THAP12 SPC25 DHX33
MZT1 RPA3 PRPF38A CWC25 VRK1 EIF2B4 RPL7 MTOR NAA20 MRPS24 EIF3B CSTF3 SNRPG DAD1 RCC1 SYMPK BRAT1 INTS2 GPN3 WDR46 PTPA PSMA7 WDR55 SNAPC2 COG3
ARPC4 HNRNPC CTCF PUF60 RPL6 NSMCE1 SRP9 SAP18 TRAIP SRSF7 WDHD1 FARSB RFC4 SS18L2 IPO13 SPDL1 KARS1 GRWD1 NCBP1 CAPZB ACTL6A LARS1 TAMM41 NEDD8 NUP155
DDX27 UBA5 EXOSC2 COPB1 VHL GGPS1 PFN1 URB1 DYNC1H1 RTCB NDC80 TRAPPC3 RPL18A PCDHGA4 PSMA3 RNF4 ZNF830 LRR1 ATP5F1B DDX59 GTF3A DNAJA3 RPS16 MRPL53 NOP14
PSMD1 LTO1 PSMD11 SMNDC1 DDX55 SEH1L YARS1 PWP2 GFM1 WDR18 RPA2 NSMCE3 SKA1 KANSL2 BORA PSMC3 TSR1 TSEN2 RPL27A MRPL57 GOSR2 SNRPD3 UQCRC1 RBBP6 TUT1
INTS9 SOD1 DIS3 MAK16 ICE1 NELFA SART1 CDK4 COA7 UBA2 RPL15 PPP4R2 RABGGTB EIF5 CDK1 LTV1 POLR3B ATP6V0B CARS2 SRRM2 RPL27 RPL35A DCAF13 MCM3AP CCT2
NVL SRSF2 EXOSC3 HNRNPL PSMC2 PCBP1 NXF1 POLR3E PPP1R8 NSMCE2 RANBP1 PDCD11 RRP36 PSMA1 MED20 CDC27 TIMM29 BANF1 RPL13 MEPCE ORC1 STT3A RPL23A UQCRQ PSMD3
VARS1 BMS1 SLC7A6OS YJU2B RPS3 TINF2 FXN RPL30 PEDS1 TIMM10 ANAPC5 SNRNP35 GEMIN6 POLR3K MCM2 PRPF4 PSMA4 NAA50 TUBA1B SPCS3 CDC7 TEDC1 CDC123 CSNK1A1 TSEN34
SMC3 BUB1B ELP1 TSEN54 XRCC2 METTL16 ELOA3BP RPS23 TRIAP1 SNRPB ORC5 POLR1F SASS6 NUF2 MCM4 AURKB UTP20 KIN BAP1 THOC3 MRPL40 ARL2 PPIH PSMD6 SNIP1
UTP4 DHX38 SUPV3L1 HNRNPK H2AZ1 RARS2 EEF2 MAX NARS2 SGO1 SUPT16H DDX47 CSE1L RPAIN IL1B GINS4 EXOSC5 EIF4A3 DPH6 XRN1 CEBPZ TBP CIAO1 NRDE2 MOCS3
TOP2A COPE GARS1 ZCCHC9 DNLZ ZSWIM8 PFDN2 PHF12 PKM NUCLEOLIN NDUFS5 TRIR POLR2B COPS3 CSNK2B SEC61G ACTR2 SENP6 TTC14 XPO5 NIFK CDK9 DPH3 TEFM DDX52
CRLS1 COPS4 MED4 ELOF1 POLR2H SDAD1 NAF1 LAMTOR3 RPS26 SNRNP27 PNO1 ZMAT5 UTP3 ARFRP1 SEC13 INTS15 GUK1 TBCC RPF1 DYNLRB1 RPL5 PRPF31 EEFSEC TUBG1 SYS1
MED9 ATR COG4 EXOSC1 PPRC1 CDC5L SETD1A TSG101 NELFCD UTP18 CDIN1 ARF1 DPAGT1 SSRP1 POLR2I REV3L SRSF11 POP5 SNF8 TPT1 NDUFAB1 SRRM1 MAD2L2 SRP19 RPS12
MYBL2 ELP5 EIF4A1 MED6 KANSL1 NHP2 NUBP1 DDX46 ATP5MF-PTCD1 ACTR3 CFAP20 WDR75 NAE1 WDR77 RPL29 NOL11 PSMG1 EIF3A MED19 UBR4 EIF4G2 RPS14 VMA22 SMC5 PGS1
LIG4 EBNA1BP2 TNPO3 PPP2CA EIF2B3 RPS29 VPS72 EXOSC7 AAMP DDX24 RPL26 MRPS30 PSMD2 EXOSC6 SEM1 CHMP4B PA2G4 ACSL3 ELP3 DOLK PIGW FDX2 COQ2 USP36 CEP85
CDT1 LSM4 TPI1 SDE2 ROMO1 CFAP298 SRRT RBM42 MCM5 KRR1 PSMG4 POTEG RPLP2 SRSF6 TAF5 MRPL10 PAPOLA CACTIN CARS1 GABPA INTS13 GTF2B MASTL HSPE1-MOB4 MRPL39
ALG1 TACC3 DDX6 NDUFB10 ELP2 NDUFS8 BDP1 CENPC NARS1 USP7 EIF2B1 RNGTT CMTR1 CCDC12 GINS2 TRNT1 RAD51B VPS33A TMED2 NUP54 NOL9 WDR4 FIP1L1 ELL NOL8
RPN2 MCM7 AIRIM DHX36 GNL2 NCBP2 ATP5F1D ZBTB17 RTF2 EEF1G RAD21 RPP21 GSPT1 BRD4 SARS1 CCT3 TTI2 NCAPH USP39 RBM17 RPN1 IK DNAJB6 PSMD4 ESS2
PFDN5 TTK SRP54 SCAP EXOSC9 PPIL2 SEMA6B ISCA2 UBA52 H3-3B COG2 NGDN TEDC2 GPN2 NAA15 RPS25 VPS51 MTG1 SNRPA HS6ST1 GPATCH4 WASF2 METTL3 TPRKB PNKP
SRPRA CDS2 ZNF84 GTF3C3 CWC22 DYNC1I2 NMT1 MARCHF5 CRNKL1 NUTM2A BYSL FURIN SOHLH2 GTF3C5 RPAP2 SLC39A10 TUBD1 ZFR YEATS4 SNAPC3 NPIPA5 SFSWAP RTF1 MRPL44 SMARCA5
USP14 PSMC6 DCTN5 TMEM258 PSMB2 TAF10 ANAPC11 VMP1 CDK12 WEE1 FTSJ3 AP2S1 ETF1 NDUFA13 DDX42 CTU2 TTC27 ELAVL1 RPS27 TADA2A TARDBP FBXO5 TRIM28 DNAJC8 SRP72
MRPS6 NEDD1 CENPL MCM3 GEMIN2 CPSF1 MRPS18A MRPL47 MED31 WARS2 POMP MIS18A VPS18 ANKLE2 MRPL21 NUP62 SACM1L NUBP2 SF3A3 SNAPC5 EXOSC4 COPS6 RBBP5 CPSF4 CHTF8
GTF2H3 MRPL38 TTF1 MCM6 KDM8 DDB1 EEF1B2 TUBB4B POLE MRPL12 PSMG3 TANGO6 DYNLL1 ANAPC10 SF3B6 MDC1 EIF2S2 DHX16 PDAP1 RRAGA WDR24 TIMM17A THAP1 CDC37 MRPL34
CENATAC DNAJC17 RPS15 HMGA1 PRPF3 RNASEH2B XRCC3 SNRPD2 AATF OIP5 TUBGCP5 ZNF335 LSM3 POTEF POLR2J DDI2 CCNH STN1 EMC6 SRPRB CA5A RTEL1 SPOUT1 DOCK7 HJURP
BRF2 TEN1 RRP7A LRP5 GPR61 SAP30BP CCNK SLC39A7 SF3A1 EIF3M RPS7 DCTN3 CHMP3 THG1L SF3B3 THOC7 CCND1 DDX39B RRP15 DAP3 TRA2B MYBBP1A RPL7A HAUS8 ATP5PD
ADPRS MED26 SUMO2 ATP13A1 UTP15 WDR25 SUPT4H1 RBM22 MRPS31 MED17 WBP11 RIF1 SPRTN TRMT6 RPS8 POLR2A NOL12 PPP2R1A SF3A2 TOMM20 STAG1 POLR2F GPS1 SF3B2 RPL7L1
POLR2J3 DLX3 CIP2A NUFIP1 METAP1 NDUFAF3 CDC6 MRE11 HNRNPM EP400 NAPA RFC2 HSPA9 EMC1 PIM3 MTRNR2L1 SMG7 WDR7 DIRAS3 MNT ACO2 NOL10 EIF3J MTRNR2L3 CABIN1
CCDC86 WRAP53 COG1 BRCA1 UTP25 CCDC59 REX1BD ESPL1 TOP1MT ZNG1E SEC62 GTF2H2C MRPS25 ZPR1 NUP153 HOXD13 VPS4A MRPL17 MDN1 POLE4 EXOC8 PIK3R2 DET1 STIL DNAJB13
MRPS18C PWP1 YPEL5 MED10 YBX1 SEC61B CMPK1 HECTD1 MRPS23 EXOC7 TRIM37 CUL1 MAT2A LIN52 NUP88 SKA3 ARF4 SSB TRIP13 TRAPPC11 HECTD3 NSA2 NOC4L HMGCS1 TAF1C
POP4 TBCD RIOK2 COX6C CNOT3 USB1 MRPL36 EPX ACTR10 CHERP TBCA LSM10 RBM14-RBM4 RNASEK JMJD6 NUP160 MTERF4 RRS1 SP2 RPL36AL RPSA ANAPC15 ASF1B KTI12 STRIP1
TTC7B MARS1 HTRA2 CHORDC1 BCLAF1 H2AC13 ADAT3 CCNC SUGP1 PSMC5 DDX19A TRMT61A ERAL1 NELFE DDX5 SCO2 PITRM1 FKBPL RABGGTA KAT5 MRPS28 MRPL23 CERS1 FSAF1 RNF25
PRPF40A NAA38 RAD18 RRM1 MRPL54 TMA7 GPN1 MED7 AHCY RPLP1 GGT1 MRPS16 CEP152 PSMA2 CDK2 TRIM74 HID1 ACTG1 CENPK ZNHIT2 TUBGCP6 ATP5PO BANP DDOST IGFBPL1
NOP9 RPS9 POLR2G SEPSECS PPP1R15B SLC25A28 NDUFB4 DNAAF10 XRCC5 ZNF721 LAMTOR5 E2F3 GEMIN7 CDAN1 TPR NHLRC2 H2AC12 ZBTB35 PHIP COASY SLC25A26 RRP1 UFM1 PLRG1 AFG2B
MED15 DNAJB12 MSTO1 UBE2K SREK1 HSP90B1 HDAC3 ATP6V1A HEMK2 SIN3A ARCN1 RAD1 HASPIN CENPH TMEM53 TRNAU1AP NBPF11 TFAM OGA PSMC1 HSPE1 HMGB1 STRAP OSBP CLP1
SAP130 CEP192 VDAC2 MRPS18B MRPS11 MPV17L2 SRFBP1 GTF2E2 RPS17 ARGLU1 TCOF1 TICAM2 DCTN6 MRPS34 HNRNPF MAGOH P2RX7 GET3 MRPL16 PTPN11 UROD PRC1 PALB2 FNBP4 PDCD2L
GTF3C6 SLC3A2 LRRC2 NDUFAF1 DGCR6 DRAP1 NPM1 MRPS10 CYP4B1 TAF12 ZNF705G ACTB RPP40 ABCE1 ELP4 RPL14 EIF3H PSMB6 COMMD3 FARS2 PYROXD1 MRPS12 IPO11 MRPL45 NUMA1
GCN1 UNC45A FOXD4L4 NDUFV1 SIRT4 ATP6V1H EIF5B RNF19A BET1 KIRREL2 CCSER1 USP5 RAD51D YEATS2 FUS MBTD1 NXNL1 OXCT2 DCTN4 TCEA2 STOML2 RNF216 VARS2 POLR3C SNRNP200
DARS2 LAMTOR2 GJB2 MAU2 RFC1 H2AC20 COX15 WASHC2C DPP3 YTHDF2 FAU POLR1D RPS6 MED27 CASR MED29 ARPC3 TXNL4B GGTLC1 H2AC7 ABCF1 TARS2 THAP7 OR5A1 SLC16A1
PPIL4 NR2C2AP PRAMEF14 VPS29 OR4F4 SLU7 HOXC9 PPP4R3A PLEKHG2 ZNF665 TAF13 HARS2 RPTOR XPNPEP3 VPS13D PCDHA1 UNC50 TOMM40 POLRMT CCT6A N4BP2 ARPC2 RTKN2 SNAP23 ALG11
MTIF2 TOP3A PREB H3C3 AK4 AARS1 UBTF PCSK9 CTDSP1 NSUN4 PRDX2 KCNQ4 ATP5MGL RBM8A TELO2 LIN54 NUDT17 TAF3 FPGS CLCNKA DCTN2 TAF7 CFL1 SCARF2 PIGS
KAAG1 ALG14 HSP90AB1 SYVN1 NUP43 CDC73 DNTTIP2 VEZT SPG21 DHFR PRDX1 NUP35 COPS2 DGCR8 NUP58 CDC25B LIG1 KIF2C INTS1 KAT7 UPK1A RPRD1B TMX2 TWNK NFYB
MTRR PIK3C3 SPEN CFAP144 ANKRD42 POLE3 RPS2 MAEA ZZZ3 RAB1B RAB43 BRI3 SMAD4 CEP57 COG8 THOC1 SRSF4 LSM5 MFN2 TIMMDC1 TRAPPC4 LDLR ZNF143 CLPP RIOK3
SEPHS2 COPG1 GEMIN4 CA6 MTG2 H4C15 PRP4K GRB2 DESI1 SPAG5 PDCL3 INHBE RNF144B INTS3 MMS19 KDSR HEXIM1 PCYT1A EIF4G1 PISD CWF19L2 HROB GFM2 TSLIG2 KRTAP9-2
PCDHA8 EAPP METTL2B MED1 RPS3A TAF2 KPNA4 VPS54 CPSF6 TTI1 ANKRD52 MRPL48 MRPL27 CALHM2 BCAS3 ALG3 IPO9 TBX21 SIN3B INO80B TMEM151A SMARCD2 GET4 NRBP1 THOC5
IL1R2 CFAP77 SRCAP METTL5 RPL35 RPUSD4 MCM10 TRIM6-TRIM34 SARS2 NFRKB DIDO1 SYNPO2L WDR26 RNF121 RPL41 DUSP12 GADD45GIP1 SBDS LPO H1-10 RPS19BP1 PPP2R3C FLI1 SLC7A6 NR1H3
C17orf58 UPF2 SRRD GAK NOLC1 CENPA SETD2 AHCTF1 HSPD1 LINC03124 H2BC12 SLC2A8 EIF3G EIF5A NSMCE4A TOP1 DSN1 ELMO2 MMP24 NDUFB6 BTAF1 LENG8 PHF5A UFSP2 DENR
YJU2 UBE2J2 MED28 RARS1 RAB36 KMT2A PSMG2 GMEB2 U2SURP ZCCHC7 SMIM5 ATP5F1C C14orf119 TTC4 COX17 LENG1 GRAP ALG6 POLR1A SMARCB1 CDA TRAPPC5 PUSL1 TOPBP1 GOLGA2
ISCU EPRS1 RCL1 PGK2 INTS6 RTRAF SNAPC4 MLX MTREX COA3 LIAS CYFIP1 MRPL42 CRKL NOC2L ERCC1 RAD50 PPIE LURAP1 DDX51 ADO TEX10 TIMELESS ERBB4 URB2
DDX28 SH2B1 NCAPD3 RPS27A KIF14 PNN COA5 TAX1BP3 NOPCHAP1 BORCS8 GTF3C2 ZNF622 MRPL30 WBP4 EMC3 BCCIP FAM86B2 LAMTOR4 WARS1 HAUS5 FOXM1 MYO1F UBE2C HOXB6 OGFR
NUDCD3 FDXR MARCHF3 YPEL1 NPB ZNF503 SMARCE1 FAM229A ZRANB2 ATAD3A SPRR2B USP37 LIPT1 COL6A1 M1AP SNRNP48 RBM12 ARMH3 LARGE1 KLB PRORP LYRM4 DSCC1 NF2 CHMP7
FBXL12 FCF1 POLG MRPS14 PNPT1 MED22 CARD14 H3C13 CUEDC1 SLFNL1 GTF2F2 LUC7L3 MRPL32 CCDC169 SACK1H MYO1E EIF3K RACGAP1 COQ4 TAF1A FGF19 DNM1L PDPK1 CIRBP MICOS10
FDX1 ARID5B C6orf89 PLA2G5 VCL PNPO NOTCH2NLA GALNT4 AP2M1 NUDT16L1 ANAPC1 FASN TIMM44 SYTL1 PPP6C COX5A PAM16 HSD11B1L CCDC174 ERCC2 RPL28 CCRL2 FTCD B4GALT2 NDUFB9
SCFD1 CSPG4 LHFPL5 MESD IDH1 DAND5 PDCD6IP ZNF407 CHRNG RBM18 MRPL43 MPP2 LRPPRC GTF2H4 DICER1 SMG6 SLC25A3 USP17L5 KLF17 BCS1L ATL2 SSBP1 VPS26C LRRC59 EFTUD2
KIF20B EMC9 MRPL41 MZF1 MAP3K7CL DCP2 TMEM79 ERG28 PPP1R7 RUMY1 SPTSSA MNAT1 TRAPPC10 KRAS KIF18A TRPC6 ATP1B3 TIMM23 MAP3K19 H3C14 CATSPER1 NDUFA5 NBAS CCNDBP1 NSF
PET100 TMEM202 TXN MRPL22 NEMF CREBZF UNC119 KIF22 SMARCAL1 SMDT1 CCNL2 MMD TIRAP SIPA1 TRMT10C HNRNPD COX4I1 INTS5 CLASRP CCAR1 SDF2 DNAJC9 SINHCAF COX7A2 TMEM175
SP3 ERGIC3 PCK2 BICDL2 EHMT1 FOXRED1 ACTR1A NDUFS2 H2BC21 CITED2 FBP2 YBEY SPMIP6 PHF13 MOV10 CDCA5 SCNM1 TCERG1 MRPL46 NDC1 MRPL33 ENGASE PTRH2 CHMP1A ZNF70
FGFR1OP2 CENPN EPS15L1 10896 PTTG1 TMIGD2 MIGA2 EIF3F TAB1 HS3ST2 DCPS B3GALT6 TIMM50 STX4 NDUFB5 SDHC MED18 GPR21 SARNP CAP1 NDUFAF7 ANKRD20A1 CEP295 CNPY2 MRPL19
WAC RNASE9 EPS8L2 TTC28 KLF1 SRP14 ATF4 MIPEP C11orf58 CHD8 ARHGEF17 NCAN UQCRFS1 REXO1 MC3R RPL17 AFG3L2 DPH2 TIPIN LGALS9B ILK YTHDC1 STARD4 BUB1 PLGLB1
EIF1AD NUP133 COPS8 GGT5 SMN2 SLC22A17 SAE1 ERCC4 TRMT10A TCFL5 MALSU1 ESF1 NKTR MRPL4 HOXD10 SURF1 CCDC62 BLTP2 PDE4DIP JMJD8

Cells: MHH-ES-1 (Cancer Cell Line)
Setup: Timecourse, 21 Days
Phenotype: cell proliferation
